CPC020 MCF7 24H-BRD-K74767048-10.0
Homo sapiens, Enrichr library LINCS L1000 Chem Pert

Set type: genes differentially expressed after treatment with a drug or compound
Resource: https://clue.io/

Up-regulated or higher (19):
H2BC8 HAVCR1 ATP6V0E1 CLOCK ZNF329 ADRA1A GJD2 TAX1BP1 BMP15 DLEC1 IL16 PGAM1 FAM234B XK COLGALT2 DMWD DIDO1 AHCYL2 ACAA2

Down-regulated or lower (8):
APEH, CIZ1, CLTA, DNAJC9, DPY19L2P2, IL17RC, PCLAF, RAB11FIP2
